Organism: Mus musculus
Source: Enrichr library RNAseq Automatic GEO Signatures Mouse
Set type: genes differentially expressed between conditions of a GEO RNA-seq study

Up-regulated or higher (250):
Fgf1, Ets2, Urb1, Stmn2, Rbms3, Hspa13, Rnasel, Cbr3, Krt73, Atp6v1h, Psmg1, Ywhab, Hmgcs1, Atosb, Scamp5, Cyld, Cyyr1, Cxcl12, Slc17a8, Get1, B3galt5, Bbox1, Ifnar2, Prss35, Mrps6,
Got1, Stum, Rtn3, Gad1, Tiam1, Dlx1, Rrm2b, Samsn1, Mfap3l, Bach1, Vamp1, Rragb, Morc3, Eif2s1, Zbtb21, Rxfp3, Dop1b, Chmp1b2, Gnai1, Slc5a5, Il33, Hlcs, Cct8, Ecel1, Hsd11b1,
Grik1, Col6a5, Sap18, Ogfod1, Rgs4, Mrpl39, Snap47, Col19a1, Fundc2, Col4a2, C2cd2, Ttc3, Gfap, Slc24a3, Scaf4, Dnajc28, Hemk2, Hmgn1, Glp2r, Prdm15, Eva1c, Stau2, Mllt11, Alox8, Snx10,
Npy2r, Vip, A830018L16Rik, Opcml, Gbp3, Bfsp2, Rspo1, Donson, Ap2b1, Gart, Kcnj6, Cbr1, C4b, Pigp, Arhgef6, Scrn1, Prmt2, Dars2, Cdkl3, Ltn1, Itsn1, Gad2, Adamts1, Cybrd1, Capn5,
Pstpip2, Dyrk1a, Camk1d, Inpp5f, Galk2, Usp16, Tmem50b, Sec24d, Atp5pf, Eogt, Tubb2a, Rbm11, Cdh11, Brwd1, Klhl4, Pea15a, Tomm20, Ifit3, Vps26c, Shroom2, Tac2, Elavl2, Ap2a2, Qpct, Usp14,
Or2ak4, Cfap298, Clrn1, Col11a2, Lsm11, Prpf19, Col4a1, Neurog2, Sh3bgr, Ap3m2, Spryd3, Prx, Grip1, Sh3gl2, Nbl1, Sod1, Rnf34, Smim11, Usp46, Fdps, Scg5, Gm14403, Hapln1, Cadps2, Rwdd2b,
Sema6a, BC089491, Erc2, Znf41-ps, Susd2, Syn2, Gtf2h5, Fam13c, Grpel1, Armcx3, Cpne4, a, Mis18a, Nrip1, Smyd1, Calhm5, Fstl5, Slc6a1, Kndc1, Gapdh, Spock1, Gm7334, Amph, Uhmk1, Cntnap2,
Fdft1, 4930447C04Rik, Rap1gds1, Rnf14, Stard4, Pcp4, Gm26937, Lhx6, Vstm2a, Map2k4, Nipsnap1, Msmo1, Tecpr1, Napb, Hunk, Synj1, Micu3, App, Col25a1, Rcan1, Acox1, Gm14418, Smim17, Gabpa, S100b,
Mtpn, Ncam2, Mttp, Tmeff2, Ifnar1, Nrip3, Krt12, Lonrf1, Usp25, Jam2, Zswim6, Cdh4, Sdcbp, Luzp2, Rnf128, Son, Cnr1, Cryzl1, Ldhd, Smim15, Map7d2, D16Ertd472e, Tmem210, Paxbp1, Ndfip1,
Htr3a, Syt6, Eps8, Prom1, Atp5po, Mef2a, Usp22, BC048546, Cmbl, Olig2, Minar2, Gmfb, Aopep, Zcchc12, Ifngr2, Ube2n, Eif3j1, Mx2, Atl1, Cxadr, Trappc2, Aqp4, Hprt1, Dscam, Dnajc6

Down-regulated or lower (250):
GM17374, Rcc2, Gm8113, Gli1, Cxxc5, Abcc4, Tbc1d16, Pisd-ps2, C1ql2, Gadd45g, Cyp11a1, Ggnbp1, Rps6-ps4, Rsrp1, Il6ra, Ca11, Mpv17l2, Mxd4, Nav2, Mical2, Gas2l1, Islr2, Ccdc9b, Sv2c, Slc38a2,
Ndufb2, Gm28035, Celf3, Epop, Tbx1, Ctbp1, Tincr, Sox11, Taf10, Lef1, Cemip, Pcdhga10, Rcor3, Bicra, Zdhhc18, Upk1a, Frmd4b, Kcnc4, Tmem88, Rhobtb2, Cecr2, Igfbp5, Npnt, Cdr2l, Pdlim7,
Pkig, Mfge8, Podxl, Pak6, Marcksl1, Rfx1, Cbs, Sfi1, Axin2, Dalrd3, Ighm, Asphd2, Cxxc1, Grm2, Pitpnc1, Lgi4, Adm, Hyi, Rfx5, Pcdhga1, 1700003E16Rik, Acta1, Bcar3, Brpf3, Deptor,
Cherp, Kcnj11, RP24-77E13.10, Rad51c, Cpne9, Ppp4r1, Ppp1r16a, Lgr6, Pou2f2, Itga10, Bcor, Crhr1, Dhx16, Rhoj, Scara3, Igsf21, Rps28, Gse1, Kcnmb4, Klf13, Dyrk1b, Klhl29, Snx17, Zfp772, U2af1l4,
Nme3, Itgb5, Fhod1, Ier5, Rgs6, Fzd2, Tmem44, Mapk4, Mlph, Ptbp1, Trim65, Mthfd2l, Tmem191, Fuz, Ccnd2, Dele1, Cad, Aox1, Sox12, Kcnh3, Snrpb, Atxn2l, Zdhhc1, Lct, Kcnab3,
Ttc9b, Dtx2, Scarf1, Pou3f2, Sema3f, Pcif1, Gps2, Ccdc167, Foxo3, Ubald2, Pik3r3, Lhx2, Rflnb, Pxdn, Zic1, Edem2, Nsun5, Ubxn11, Pnrc2, Tulp3, Pxk, Fam163b, Cux1, Tram2, Rbm33,
Acot8, Pan2, Mark2, Sbno2, Kcnc3, Slc27a1, Zfp36l2, Atg4d, Cuedc1, Taf4, Slc30a3, Kcnk1, Ccdc141, Auts2, Wfikkn2, Dzip1, Rasl10a, Zmiz1, Zfhx3, Klhdc7a, Clcn1, Ddit4, Cbfa2t3, Mtcl1, Boc,
Phf2, Robo3, C5ar1, Dennd4b, Prtg, Dus3l, Pik3ip1, Ptgfrn, Them6, Ccl21d, Prodh, Fbxl12, Btg3, Afg3l1, Selenon, Grin2c, Bmp4, Tle2, Itga11, Tmpo, Fam53b, Ints7, Aifm3, Adamts10, Rec8,
Arsj, Nat8f2, Zcchc14, Ssbp3, Trim9, Bmf, Fam193b, Cdc42bpg, Csf2ra, Mettl23, Klf15, Fyb2, Repin1, Plk5, Fam110d, Gabpb2, Bbc3, Pnrc1, Agt, Tmem198, Cln6, Btg1, Scnn1a, Pkd2, Clu,
Sipa1l2, Abtb1, Tpcn1, Vgll4, Tmem109, Ebf4, Slc16a11, Zscan10, Cpsf1, Kcnk4, Smad3, St3gal1, Gm2011, Irf2bp2, Pdzd7, Trmt1, Arhgef19, Mllt6, Syt5, Tmcc2, Rbpjl, Lsm4, Epb41, Vps37b, Hspb1

Set: Transcriptome Dp1Tyb Wild-Type Hippocampus GSE109294 1
Study: GSE109294
